Experiment: HNF1A KO MOUSE GSE23040 CREEDSID GENE 2995 DOWN
Species: Mus musculus (genes given as human orthologs)
Database: ChEA3 benchmark signatures
Content: genes that go down after a single transcription factor is knocked out, knocked down or overexpressed (GEO study)

Genes (262):
AADAC, ABCG5, ABCG8, ABHD1, ABHD6, ACE, ACOT1, ACSL3, ADIPOQ, AFP, AGR3, AGT, ALDH8A1, AMBP, AMN, AMPH, ANPEP, ANXA13, AOC1, APLP1, APOA4, APOC2, APPL2, AQP1, AQP7,
ARG2, ASIC5, ATXN1, BCL2L15, BET1, BMP8A, BOK, BTG1, C4BPA, CAMK2N1, CAT, CCL24, CDO1, CFAP144P1, CFD, CHGB, CHKA, CITED2, CKB, CLCA3P, CNDP1, CNP, COQ8A, COX6B2, CPB2,
CPM, CREBRF, CTDSPL, CTSC, CUBN, CYP17A1, CYP1A1, CYTIP, DAB1, DCLK3, DDAH1, DDC, DHFR, DHRS1, DLEU2, DPEP1, DPP4, EDN1, ELF1, EXPH5, FABP1, FABP4, FAH, FAM149A, FAM151A,
FAM171A1, FARP2, FBXL3, FBXL5, FCGRT, FGF1, FMO1, FMO5, FRAS1, G6PC1, GAS6, GGT1, GIMAP1, GIP, GJB1, GK5, GLUD1, GLYCTK, GNG11, GOLT1A, GPR39, GRB14, GRB7, GRINA, GSTT1,
GUCA2A, GUCA2B, GZMA, GZMB, H2AZ2, HCN1, HEMGN, HEXB, HGFAC, HIGD1C, HIP1R, HMGCS2, HOXB5, HSD17B6, HSPB1, HSPB6, IAPP, IDO1, IGFBP3, IGLC2, IL15, IL33, INPP4A, IP6K2, IRS2,
IRX3, KCNU1, L2HGDH, LCLAT1, LCT, LECT2, LPIN2, LPL, LRRC75B, MAOB, MBL2, MCOLN3, ME1, MEIS2, MEP1A, MERTK, MFSD2A, MIA2, MME, MMP9, MPTX1, MREG, MTMR11, MTX3, NAALADL1,
NCOA7, NDRG1, NEK3, NFIL3, NHERF4, NIPSNAP1, NPC1L1, NPL, NT5E, NTN4, NTS, OGN, OPLAH, OSBPL1A, OTUD1, PAX8, PCBD1, PDE7A, PDK4, PLB1, PLCXD2, PLIN4, PLPP5, PLSCR1, PNP,
PPM1J, PPM1N, PRLR, PTPN22, PXDC1, PYY, RASGRF2, RBP2, RBP7, REG3A, RETREG1, RGN, RNASE4, RNF167, RTN4RL1, S100G, SCG5, SCOC, SEMA4A, SEMA4G, SESN3, SFXN1, SGK1, SGK2, SGMS2,
SGPP1, SIAH2, SLC13A1, SLC15A1, SLC16A12, SLC22A1, SLC23A1, SLC25A15, SLC25A36, SLC25A45, SLC26A3, SLC27A2, SLC34A2, SLC36A1, SLC37A4, SLC39A5, SLC41A2, SLC47A1, SLC51B, SLC52A3, SLC5A12, SLC5A9, SLC7A9, SLCO2A1, SMPX,
SNAP29, SOWAHA, SOX13, SOX6, SPRY3, SPSB4, SREBF1, SST, STK10, SUCNR1, SULT1B1, SULT1C2, SVIP, TCAF2, TCEA3, TFPI2, THNSL2, TINAG, TM4SF4, TMED6, TMEM117, TMEM135, TMEM140, TMEM144, TMEM252,
TMEM37, TMEM86A, TMLHE, TMOD4, TRPA1, TSTD1, UGT2A3, UPB1, VNN1, VOPP1, VWA1, YPEL2
